# BF-61-BY15_1uM

Organism: Homo sapiens
Source: Harmonizome dataset NIBR DRUG-seq U2OS MoA Box Gene Expression Profiles
Set type: drug perturbation
Association: gene-drug perturbation associations by differential expression of gene following drug perturbation
Measurement: gene expression by RNA-seq

Dose=1uM, 5-[6-[[(2S,3R)-2-methyl-1-azabicyclo[2.2.2]octan-3-yl]oxy]pyridazin-3-yl]-1H-indole targeting CHRNA7 (Novartis, 50914971)

Decreased expression (2):
CLPTM1L, TAGLN

Link: https://pubchem.ncbi.nlm.nih.gov/compound/50914971
